# GSE147240 3 V 6 DASATINIB HUMAN

Organism: Homo sapiens
Source: Enrichr library RummaGEO DrugPerturbations 2025
Set type: genes differentially expressed after treatment with a drug or compound
Resource: https://rummageo.com/

Up-regulated or higher (520):
FANCD2, KSR1, KRI1, TMEM203, DAD1, CBX3, CCT2, PPA1, PRKAR2A, PLK3, COL19A1, ST3GAL4, TMEM183A, NBR1, PABPC1, CNBP, COL18A1, FOXK2, TRNT1, RPL18A, HMGB3, NUMA1, GPATCH8, PRDX1, DDX19A,
HNRNPA1, STK26, PTPRF, SGCB, CCDC80, MYO6, HSPA8, CARS2, CLNS1A, MRPL53, FAM3C, CLCN5, ZNF768, TP53BP1, CDC42SE1, SEPTIN7, USO1, SNRNP200, TUBA4A, NDST1, SRSF2, RABAC1, HMGA2, JKAMP, DDX39A,
RPL18, DDX17, TNFSF4, PSMF1, TEX30, TP53INP1, ENOX2, CHD1, TUBA1B, FLNC, RIMS3, PAICS, RPUSD4, ZDHHC6, ZFAND3, EDNRA, AP3D1, PRPF8, TMEM230, SMC4, CFL2, BIRC6, UBXN7, FRMD3, BNIP3,
GATC, MCCC1, ADAM32, SRFBP1, GGNBP2, PSD3, SFTPA2, SERBP1, MLLT1, PICALM, ANXA6, TTPAL, RNF168, LARS2, PLEC, NACA, FAR1, SUPT16H, TEPSIN, MYH9, CHKB, SH3PXD2A, FKBP9, ZZZ3, MAPK3,
RPL11, NES, BCAM, ZNF609, DNAJB6, EFCAB10, ARHGEF25, AP2B1, ZCCHC24, ATP6V0D1, KNSTRN, NXF1, SREBF2, RANBP10, MTMR10, DDA1, MEGF10, ALDH6A1, RPL37A, TIMM8B, CCNB1, DELE1, MCMBP, SDHC, KLHDC3,
ZNF292, HNRNPUL1, AZIN1, RGS2, GTF3C3, EPN1, CDK5RAP2, AGAP1, PRDX3, STMN3, TNPO2, TFPI, CERK, CREB3L2, TCOF1, HMGXB4, RPS19, SPARC, POLR1A, NEIL3, NDC80, GRSF1, HDGFL3, CEP57, MATR3,
IDS, GFM2, E2F7, MARCKSL1, INO80C, FXYD6-FXYD2, NCOA4, OLFML2B, STK40, ZNF121, BSDC1, CSTF2T, DGCR2, EIF3B, KAT6A, UBR4, MFN2, SRSF11, DVL3, RPL10A, PET117, PRKDC, CD164, ARHGDIA, SYNJ2,
ZNF331, PARVA, XRCC5, SUMO2, PLXNB2, BBX, BEX3, INF2, RPS13, FLNB, CCNQ, MDFI, RNF212, SULT1A3, STMN1, ATP5MC2, ZFP28, RPL22, SELENOI, SRSF1, HSPE1, RPS2, IARS2, PHB2, RPL9,
NCOA1, POPDC1, SETD5, TRIM23, ATP11B, RPS3A, NECTIN1, COPS6, MED12, H1-0, BCHE, SHD, HNRNPH1, ACTN4, ACTR3, PTBP1, MAP3K7CL, SCYL1, DYNLL2, TRIP12, HNRNPF, HACD2, HNRNPK, TMEM38B, RFX5,
CAND1, UCKL1, TPRG1L, AKT1, CKB, CSDE1, AVL9, ATF6, SRRT, DBF4, RAD50, CCDC50, PHGDH, RYK, ZEB2, TMED7, MAN1B1, SENP6, RTEL1, HSPBP1, SPTAN1, SNX17, COL4A1, SF3B2, HSPA4,
ATP5F1B, PTOV1, TDG, RPL19, MAMDC2, NOP58, IGF2, ACVR2B, PCID2, HMGN2, ECT2, ST6GALNAC3, STK10, SPRY2, QKI, IGF2BP2, AK5, POLR2B, GTF3C1, DNAJC5, CEP85, RTTN, PLD6, POLR2D, CSNK2A2,
POU4F1, RPS24, TMEM161B, CC2D1B, MUSK, BRD3OS, DIP2C, GRID1, SCHIP1, GYS1, CTBP2, NIPBL, LARP4, ZNF771, SMARCA4, RPL36A, SERINC3, ABRACL, SPATA24, FOXJ3, CDK9, TRAP1, TACC1, DDX1, ANKLE2,
ICMT, RNF2, OSBPL9, NEU3, NME4, MVK, ZNF202, CTSD, SH3BP5, SEMA4D, CHTOP, XPO5, RPL32, RPS4X, GAL3ST4, SSBP1, PRRC2B, KANK2, CTCF, PLS3, UTP6, MVB12B, RNF152, PRP4K, ADGRL2,
SCGB1D1, MARCHF7, GATAD2B, HSPD1, LTO1, DLGAP3, FUBP3, AP1B1, LSM14A, METTL3, FBXO42, LIMCH1, PKN2, COL12A1, NUP188, MYO10, GGA2, ZNF184, WDR3, SRSF6, NBAS, HSP90AA1, HS6ST2, JAK1, CLASRP,
ZNF428, POLR1G, RPL3, EEF2, AHCYL2, POLRMT, CDC42BPB, RPS7, RPSA, MYD88, RPL41, FBXO21, TRA2A, SYPL1, SPPL2A, PELI1, ATP11A, EPM2AIP1, SLC25A3, MMADHC, PIGX, RUBCN, PNRC1, PDS5A, OBSCN,
CHRNA1, EIF4A2, KYAT1, SFPQ, TIMM9, PALM, PGRMC1, ANKRD12, P4HB, CHRAC1, EIF4E2, SDF4, MMAB, BTBD2, DCAF7, TCEAL8, FIS1, HNRNPU, EI24, TBC1D16, KANSL1, PDIA6, CUX1, SNAPC4, EP300,
LGALS3BP, CALM2, DYNC1H1, RRM1, SBF2, WDR48, LRRC45, LEO1, MIS18BP1, QARS1, ZBED4, ASPSCR1, ARHGEF7, DHX30, FAM171B, EHD2, NAV1, ARPC4-TTLL3, COPA, PGAP6, COPB2, COL24A1, RFNG, YBX1, NONO,
GOLGA7, MARCKS, FLNA, SAMD4A, H3-3B, XAB2, BCLAF1, XPR1, TTC3, GOLGA8B, RC3H1, PSMC5, BABAM1, SEPTIN3, MAP3K20, DEDD2, ARCN1, FN1, TENM3, JAG2, RYR1, RPS28, CLTC, ARL17B, SND1,
LRRFIP1, LDLRAD3, AURKAIP1, STAU1, NPLOC4, NME2, STXBP2, GTSE1, RPS27A, FARSB, RAPGEF2, KPNB1, ATP5F1A, MACF1, CHRND, PALMD, IP6K1, TMCC2, LOC112694756, ARHGEF10L, RRP1B, WDR6, RPS10, COL4A2, RSL24D1,
PTPRQ, JUND, CCDC14, EZH2, CRYBG3, GAPDH, ZNF84, UBA6, RESF1, HNRNPDL, PI4KA, SPPL2B, LAMC1, ARF4, EIF2S2, ZRANB2, CERT1, NUBP2, ANKS6, SMARCC1, PCNT, KLHL29, RPL27, DDHD1, MXD4,
NLRP4, LZIC, BRCA2, DPP9, ARPC5, ZKSCAN2, ZGPAT, RPL37, MAGED2, SLC19A1, LMNB2, ILF3, SLC25A36, DEDD, NECAB3, PDZRN3, DNAJC9, NXN, AKAP6, NPHP3

Down-regulated or lower (441):
PIN4, ST3GAL1, RPL15, BCAT2, LRIG3, VSIG2, NATD1, OS9, HMGB2, RALGAPA2, KDM5D, HSPA9, SRBD1, ECPAS, SCYL3, CTDSPL2, DDX46, ATXN10, SBNO1, RPL7A, ALDH3A2, TEX261, NGFR, AKIRIN1, RPL4,
ZNG1E, MPRIP, FBXL4, GPR107, MED13L, NBPF10, RPS6KB1, RPS16, ICE1, AGO4, RSL24D1, SNRPA, MBD4, YLPM1, SLC4A7, ADGRA3, ZNF512, SLC33A2, RPS21, RPL17-C18orf32, NR1D2, CDK12, MBNL2, STIMATE-MUSTN1, DYM,
BTN3A3, MAP4K3, TBC1D9B, CDC26, TMCO1, ERO1A, ZNG1A, ZNF451, TCF7L1, RPLP0, CDK5R1, SLC25A37, WNK1, TBC1D25, CTSV, PGP, BZW1, STAC3, PPP1CB, RNF141, ZNHIT6, PNN, VPS35L, PLD3, SMC1A,
SGCD, WDR1, MRPL48, CDK5RAP3, KMT2C, UFM1, FARSA, HERC5, PLXNA1, MAP6D1, MARCHF9, HBS1L, PHF5A, CAPN15, OLFML2A, SMARCA5, STIP1, SIPA1L3, MLF2, FBXL14, FEN1, PCNX2, VIM, HMGCR, RNPC3,
CYTH2, C22orf39, RPL22L1, ATP6V1B2, PTGES2, NUFIP2, SRCAP, NRAS, MICAL2, GPATCH2L, GOLGA4, RPS8, MKI67, GART, WDR41, GPSM2, SMUG1, PPP5C, PTPDC1, NAP1L1, MCM3, RNF111, RPL13A, ZBTB25, NAA10,
RBPMS2, TMED4, LGALS1, MAPRE1, SNRNP40, NRBP2, TUBB, ACTN1, PDE4D, CENPF, RTRAF, POTEF, GANAB, SLC7A5, ST6GALNAC6, GPN3, TMEM214, CSNK1D, IMPA2, CHRFAM7A, PLEKHA4, OFD1, HMCN2, HSPG2, GPR155,
ESF1, MYH14, MCRS1, PIMREG, SIKE1, ZBTB10, SHMT2, TTC13, ENGASE, U2SURP, FNDC5, DSTN, MEST, SERPINH1, AK2, ANXA5, TSEN54, METAP1, TSFM, TMCO4, GPN2, MAP4K5, KIF1B, HIF1AN, SMAD2,
RPS27, RPLP1, BAIAP2L1, C1QTNF2, EMD, SLC1A5, FAM168A, SF3B6, TMEM109, DEGS1, STAG2, TIMELESS, TRIM28, ARF1, DAPK1, DDX11, PPIF, PRXL2A, STARD7, SARS1, RPL14, B3GALT5, ALDH9A1, ATP5ME, OR5AS1,
RABGAP1, TGFBR2, HLA-C, RPL23, VAMP2, LDHB, NCAPG2, PRKAR1A, HNRNPC, IFT122, TAF13, MINDY2, TLN2, CSPG4, CD63, BRF1, ADGRE5, RBM15, RPS15A, PPHLN1, AK1, PARP16, TRPC4AP, RNASEH1, NIF3L1,
RAP2C, HEXA, PPP1R7, TPM4, RPS3, TRRAP, PFN2, STAT3, DDHD2, UBXN6, ATP5PD, ESPL1, TRAPPC10, SNRPE, GTF2H2, COL6A1, G6PC3, POLK, DZIP1, CALR, VOPP1, YEATS4, CLIC4, UGCG, ZNF207,
JTB, PCBP2, IFRD1, MECP2, HSP90AB1, ERLIN2, SLC35A3, SS18L1, KATNAL1, GNAS, SYNPO2L, ANLN, STK25, KHDRBS1, SRGAP2C, TTC4, PRORP, RNF169, WARS1, EP400, RPS6, PPP2R5C, RPL5, COG4, NBPF20,
RAPGEF1, CCNI, TTYH2, SF3A1, ATRX, EIF3E, HDLBP, TTR, TAGLN2, APMAP, SLC25A39, RC3H2, SPECC1L, PLAT, THAP7, SNRPD3, SEPTIN11, EMC10, MAN1C1, ATP6AP1, ADNP, PABPC1L, TCEA2, ZYG11B, CDC7,
RPS27L, RPS20, RACK1, ADAM17, NABP1, MADD, NPEPPS, PDRG1, CDKN2A, NAT9, PLCG1, LIMK2, TGIF2, MRPL13, XRN1, L3MBTL1, EDF1, FCGBP, BIRC5, FSD1L, PSIP1, VCP, CEP112, TRIR, EEF1G,
PDCD4, CEP250, CACNB1, GJB1, SCCPDH, SLC35E1, CDON, MEF2C, ZNF234, MXRA7, VIPAS39, MARS1, NEB, RASA2, COL14A1, TUSC3, ZNF606, SMAP1, APP, DENND2B, RBFOX2, NAT10, TNFRSF1A, IDH2, RAB3IP,
NSUN5, PFN1, GPX4, MAPKAPK2, MORC4, DERL1, APH1A, CNIH4, ALAD, SMG1, ARHGAP32, KLF10, ZNF585A, MRPL35, ABCE1, ZDHHC5, KDELR1, B4GALT5, ATG14, MYCL, CCNK, DDX5, FMN1, CLTCL1, CASP7,
RPS23, RAPH1, CDC23, YWHAG, EIF4G2, NIPSNAP1, BAZ1A, STXBP3, CELSR3, CABLES1, HM13, FAM133B, FBXO41, GATM, PMEPA1, GINS2, SCD, FSCN1, RAB35, FNDC3B, CTDSP2, NDUFA10, SGSM2, ANK1, SKP1,
GAA, ABCB6, PXDN, MRPL34, CRTAP, ASB1, ANKRD40, ZNF730, ELOB, ACTG1, BLCAP, RPL23A, CAPN7, PPP4R3B, KANSL1, BMAL2, TIAL1, TSPAN12, MRPL37, EEF1A1, RBM39, DDIT4, FYCO1, RMND5B, MAT2A,
AGRN, RAB3GAP2, EIF4H, SMARCB1, CDK4, CDCA7L, ASAP2, PTPRS, KHDC4, RPS17, MSI2, ACLY, POLR2G, ANKZF1, MBD1, C1QTNF1

Study: GSE147240
